# CPC006 VCAP 6H-BRD-K66792149-11.1

Organism: Homo sapiens
Source: Enrichr library LINCS L1000 Chem Pert
Set type: genes differentially expressed after treatment with a drug or compound
Resource: https://clue.io/

Up-regulated or higher (44):
AKAP8L, AMDHD2, APOE, AURKA, BMP3, CA4, CASP10, CBFA2T2, CDHR1, CEP104, CYP2A7, DICER1, EEF1E1, EPOR, GJB3, HFE, HOMER2, HTR2C, ITPR1, JPT2, MAOA, MAP3K7, NARS1, NAXD, NOTCH1,
NRF1, NTRK2, PCLAF, PKP3, PRG4, PSMA7, PSMD10, PTK2B, RPL4, RRP1B, RSU1, SLC27A3, SLC35A1, SPACA9, WDTC1, XK, ZWILCH, ZXDB, ZXDC

Down-regulated or lower (55):
ACOX1, ACTL7A, ADAMTS7, ALDH9A1, ALDOA, APBA1, APOOL, APRT, ASB4, ASF1B, ATF7IP, BABAM2, BAG3, BCLAF1, BID, BLVRA, CACNA2D1, CALML5, CALU, CBLB, CCDC33, CCHCR1, CDC14B, CDKN2AIP, CEACAM5,
CLEC1B, CLINT1, COMT, COPB2, CREB1, CSNK2A1, CSPG4, DYRK2, ENDOU, ENPP1, ETF1, FGFR2, GABBR2, GAL, GAPVD1, GPR161, H2BC8, ICAM3, KCNA2, LPGAT1, PCM1, PDE4DIP, PLCB3, PPP1R17, REEP5,
RFX5, SESN1, SMNDC1, TRAPPC6A, USP14
